Gene list: GSE110178 2 V 3 TRANYLCYPROMINE MOUSE
Species: Mus musculus
Database: Enrichr library RummaGEO DrugPerturbations 2025
Study: GSE110178
Set type: genes differentially expressed after treatment with a drug or compound
Resource: https://rummageo.com/

Up-regulated or higher (1050):
Glis2, Hectd2, Esrp2, Tle4, Slc23a2, Nmt2, Slc30a4, Gfi1, Tmem185a, Pcdh1, Adamts3, Rai14, Tspyl4, Serpine1, Hkdc1, Cstpp1, Plxna3, Fzd4, Snx4, Asphd2, Src, Nt5dc3, Sema4c, Lrrtm1, Rps6ka2,
Parp3, Ctr9, Nphp1, Slc44a1, Shank3, Epb41l1, Unc13b, Plxnc1, Rhod, Dusp2, Bbs1, Nsd2, Camk2d, Nol4, Tnni1, Lpxn, Slc41a3, Satb1, Rnf149, C2cd5, Ppp1r13b, Mast4, Glg1, Rgl2, Irf8,
Lancl1, Tmem176a, Nsf, Khdrbs3, Snx24, Cda, Pcdhb15, Vps37b, Jun, Tln2, Lrrfip1, Amph, Rec8, Rasa4, Arpp19, Paqr8, Egr1, Skil, Txndc5, Inpp1, Il13, Rasal2, Fndc4, Polk, Kif26b,
Cask, Nasp, Hgf, Cops7a, Plcl1, Tmem268, Epb41l5, Ccdc186, Tbc1d22b, Sh3d19, Cd81, Cavin1, Tcf7l2, Sytl5, Prtg, Id2, Map7, Cdc42ep1, Slc46a3, Pi4ka, Arid5b, Cpped1, Dusp7, Igfbp5, Hmgn3,
Plxna1, Slc4a8, Sgk3, Sorbs3, L3mbtl3, Fyn, Lmo7, Socs5, Lratd2, Il27ra, Dapp1, Endod1, Ca8, Prnp, Slc39a10, Abcd3, Sgms1, Wipi1, Rras2, Adora2b, Ctla4, Nlrc3, Tjp2, Lpin2, Klf8,
Tlcd4, Ehd2, Glrx3, Eda2r, Dop1a, Fetub, Golm1, Rab19, Rnf227, Tmem176b, Serp2, Fam171a1, Cdc42bpb, Pcyt1b, Cd9, Plxnb2, Rnf150, Lama5, Plscr2, Elf2, Alox5, Maged1, Qpct, Hoxa10, Fgd5,
Ccdc181, Celf1, Gpc1, Scpep1, Cops4, Akt3, Elovl4, Pitpnm2, Syt11, Rnf10, Nfxl1, Hirip3, Prune2, Jag2, Frk, Tyms, Misp3, Diablo, Rabep1, Nckap1l, Brpf3, Abcg2, Prdx4, Zfpm1, Abi2,
Papss2, Icos, Ccdc102a, Crtap, Icmt, Arhgap32, Esyt3, H1f10, Slc22a3, Cep78, Syne3, Ca2, Rcn3, Kazn, Dspp, Gja1, Syde2, Ngly1, Bcl2l1, Fzr1, Pierce1, Ift56, Ltbp3, Nynrin, Cep170b,
P2ry1, Ak1, Slc16a4, Spry2, Cd2ap, Lif, Camk1d, Slc16a10, Egln3, Zfp750, Msh2, Cnn3, Lad1, Fam174b, Htr7, Gch1, Ldhb, Pla2g7, Arhgap35, Ddx4, Cd200, Tpm1, Ptp4a3, Gulp1, Kif1c,
Wdr13, Lrrc3, Pkn3, Spag9, Tnfsf9, Ccnd3, Prkar2b, Glp1r, Trps1, Nudt12, Zfp385a, Atp9a, Fscn1, Slc12a2, Atp6v1g1, Abl2, Nkg7, Psrc1, Wasf1, Cdh2, Bpnt1, Bspry, Trim62, Nek6, Padi2,
Trpv2, Rgmb, Diaph2, Tex15, Tmcc2, Tdrp, Bmp1, Maged2, Mamdc2, Gata2, Insm1, Gnaq, Dlg3, Tpsg1, Il6st, Kcnk2, Tpst1, Klhl3, Me1, Pkd1l3, Igsf8, Hs3st5, Hip1, Ctps1, Clec4d,
Dcakd, Perp, Sall2, Whrn, Tfe3, Grm6, Enah, Sdc3, Lcp1, Notch3, Mex3a, Dysf, Sccpdh, Thbd, Cracd, Slc25a23, Nrip1, Tanc1, Homer3, Ttc9, Lamtor3, Vamp5, Junb, Pcgf6, Plod2,
Gabpb1, Tmem51, Amigo2, Acvrl1, Rab38, Zfp2, Eml4, Gimap8, Tsc1, Fzd5, Klf5, Ckap4, Pros1, Pla2g6, Cd38, Hmces, Pcdh9, Spata6, Smurf1, Dnal1, Mmp15, Kank3, B4galnt3, Eeig1, Mrpl16,
Hmgcs1, Zfp385b, Gimap1, Rbpms2, Osm, Evi5, Tet1, S100a10, Tal1, Kcnk5, Plcb3, Hdc, Sgk1, Fkbp1a, Epha3, Smad1, Mchr1, Lig3, Ssbp2, Emp1, Armcx4, Tnc, Trp53i11, Wsb2, Ddx21,
Wwtr1, Spock2, Ccdc92, Zfp423, Fbxo44, Ltb4r2, Ptger4, Ninl, Ccdc8, Vangl1, Armcx2, Kif13a, Glb1l2, Ccr2, Kctd3, Adgra2, Ppic, Csad, Sell, Zfp354c, Arid5a, Ust, Slc19a2, Cxcl9, Inka2,
Col18a1, Csrp1, Kidins220, Tns1, Efemp1, Jph4, Frmpd1, Gfpt1, Ano3, Pdrg1, Eif3m, Rfx3, Runx2, Brinp1, Hycc1, Map4, Dnmt3a, Mlec, Asb2, Speg, Flnc, Hdac9, Tpm2, Map3k5, Il6,
Espn, Tmtc2, Spns2, Msn, Phtf2, Smad6, Ndst1, Vps8, Tmem109, Tsen34, Macroh2a2, Hmga2, Tmem237, Cmtm8, Prph, Cul7, Adgre1, Cxcr2, Rabgap1l, Cpeb1, Hmgn1, Exoc3, Mdm2, Rassf8, F2rl2,
Wnt3, Mef2c, Ptpn14, Atmin, Tbx21, Dock4, Synrg, Ralgps2, Arhgap28, Serpinb10, Rarg, Lmna, Agk, Adam9, Cryl1, Kcne3, Sct, Slc35f2, Slc1a3, Mboat2, Sh3glb1, Orai2, Stx1a, Pgrmc1, Itm2a,
Itga3, Olfm3, Myorg, Gpr171, Pea15a, Id3, Csrp3, Tll1, Cplane1, Cps1, Sema4d, Agpat4, Zfp827, Kpnb1, Satb2, Myadm, Dse, Itga8, Rnf169, Nhsl1, Ezr, Skp2, Sparc, Slc44a2, Itprid2,
Smad9, Il18rap, P2rx4, Nfil3, F2r, Tmem59l, Tle3, Tyro3, Sox13, Egfl7, Unc5c, Tspan13, Il13ra1, Adgrg6, Heatr5a, Arhgef40, C3ar1, Wdr45b, Cibar1, Areg, Ubr3, Spart, Bex3, Dnmt3b, Adgra3,
Nectin3, F2rl1, Ugdh, Galnt6, Rprm, Traf4, Pmepa1, Ddit4, Tpd52, Lzic, Tpm4, Sltm, Spred1, Sgcb, Zfp667, Htr1b, Krabd3, Plpbp, Plaur, Tnfsf4, Slc39a14, Mycn, Serpine2, Naa20, Map4k4,
Zdhhc15, Bcat1, St3gal1, Tbc1d4, S100a9, Ppard, Tmem43, Rnf180, Parp8, Il5, Fyb1, Rfx5, Spin4, Sh3pxd2a, Cobll1, Nid1, Gpr85, Col6a3, Foxa1, Wt1, Dusp18, Iqgap2, Crybg3, Itpripl1, Ube2h,
Nbea, Luzp1, Cep85l, Mllt6, Ptms, Anxa1, Vat1l, Emilin2, Cyp51, Dkk2, Khsrp, Oosp1, Il1rl1, Entrep1, Atp10a, Zfat, Gpc3, Socs2, Arhgap23, Serpinf1, Rbm38, Zfp711, Lgmn, Grik5, Procr,
Slc39a8, Trim66, Iqsec3, Tmem135, Srl, Gnl3l, Prrg4, Degs1, Frmd4a, Plxdc2, Twsg1, Scn1b, Serpinb2, Wwc2, Jam2, Erlin2, Slc35d1, Tarm1, Slc45a3, Neurl3, Tulp4, Pkp2, Foxc1, Rilpl1, Ctsl,
Sox7, Gmnn, Samd14, Spata18, Abcc4, Snx30, Ntn4, Specc1, Pde11a, Aplp1, Tcf24, Klk8, Gpam, Thbs2, Dock10, Cdkl5, Krt23, Zfp503, Klhl2, Dnajc1, Rcn1, Tsc22d1, Klhl23, Ppa1, Creb3,
Zfp318, Tmem71, Arhgap29, Cd55, Nup205, Ctnnb1, Basp1, Tnik, Ipo9, Oaf, Ccdc88a, Il12a, Rbpms, Fst, Sbk1, Igf2, Dab2, Il1b, Acvr1b, Tmem151b, Pdpn, Muc13, Tusc3, Slamf1, Raph1,
Garre1, Cnrip1, Btn1a1, Smarcc1, Cd34, Stab1, Rhobtb3, Ibtk, Tob1, Prkd3, Zfp521, Plaat3, Stard3nl, Gsap, Mef2a, Nckap1, Calml4, Repin1, Ywhaq, Spire1, Prss37, Aebp2, Clu, Unc119b, Pcbd1,
Tro, Mpzl1, Plcg1, Gstt1, Fgf3, Pdgfrb, Btla, Hbs1l, Gramd4, Wnt2, P2rx7, Nr2c1, Sigmar1, Inppl1, Fam32a, Aff3, Lrp1, Plek, Synpo, Myo6, Rchy1, Adcy6, Pogk, Atf6, Kcna3,
Prmt1, Mpg, Mdga1, Erln, Dnaja1, Serinc5, Stx3, Arhgef17, Auts2, Capn2, Slc7a8, Lzts2, Galnt7, Rmdn2, Ttyh2, Crispld2, Frzb, Dbn1, Zfta, Tmem243, Cxxc5, Rpgrip1, Tespa1, Ltb4r1, Adck5,
Lrrn3, Hs3st1, Ext1, Sulf2, Col4a1, Tmco1, Shank1, Pakap, Chd3, Ube2z, Kcnn4, Ephb2, Upk1b, Tnfaip1, Zhx3, Itgb7, Prdx1, Cmtm5, Gpr39, Rexo5, Cyp1b1, Lyset, Slc31a2, Epor, Inka1,
Fbln1, Clip2, S100a4, Phlpp2, Far2, Aen, Epdr1, Gnptab, Pawr, Nol4l, Gon7, Flt1, Etv5, Hoxa11, Abca4, Magi3, Ctnna2, Btaf1, Nrip3, Arap2, Bzw2, Slc15a3, Card6, Tmem215, Scara3,
Tie1, Arnt2, Adamts9, Dusp3, Nabp1, Fbn2, Tnfrsf25, Trim35, Dnajb5, Spmip6, Larp7, Atp2a2, Cttnbp2nl, Tjp1, Mmp8, Ifngr2, Las1l, Plekha5, Tshz2, Sntb2, Atp6v0a1, Ahi1, Ccng1, Prelid3a, Pglyrp2,
Prag1, Tshz3, Atp2b4, Hebp2, Hes1, Parn, Pou6f1, Mdfic, Sp5, Tceal9, Fhl2, Vim, Irs2, Tacc1, D630045J12Rik, Igsf9, Tmem121b, Adamts20, Sox12, S100a6, Stat5a, Wtip, Hacd4, Myct1, Smox,
B4galt4, Ripor1, Impact, Otud4, Cd27, Hoxa7, Macroh2a1, Mcam, Arhgef9, Myo16, Psd3, Tspo, Ptprn, Sh3bgrl2, Ctnnd1, Ptprk, Qtrt2, Tubb2a, Cdkn2c, Rprd1a, Igf2bp3, Hlf, Crlf3, Tmem9, Aqp9,
Maoa, Nkx3-1, Add2, Itk, Erg, Il17ra, Col13a1, Adam8, Arhgap6, Penk, Magee1, Flt3, Tef, Gzmb, Dlx2, Matn1, Cav2, Reep5, Neo1, Niban2, 2900026A02Rik, Inpp4b, Mfge8, Fosb, Zfp703,
Lrrc28, Zfp365, Ryr1, Mctp2, HBE1, Rassf9, Spint1, Epsti1, Lrrc38, Gtf3c5, Sh2b3, Nab2, Il15, Usp40, Lrch3, Adam17, C1qtnf6, Iffo1, Krt9, Lgals1, Slc35d3, Exoc4, Stxbp4, Osbpl3, Lix1l,
Ahcyl2, Sec16b, Cfap20dc, Rlf, Anpep, Cldn12, Ncs1, Lrp12, Extl3, Fubp3, Lzts1, Nck2, Lamc1, Mapk8ip1, Pip5k1b, Bcl2, Kank2, Hspe1, Niban1, Ube2e2, F11r, Ank, Abcb1b, Lrrfip2, Slc35b4,
Ggact, Mtfp1, Ahdc1, Bbx, Ahnak, Dtx4, Flrt2, Mtap, Bend4, Slc7a6, Pdia6, Septin3, Cyb5b, Myo1c, Pfn2, Padi3, Dglucy, Dstyk, Ubqln2, Mdfi, Sema3e, Lrrc8c, Map3k7, Tpd52l1, Gtse1,
Usp6nl, Nlrp10, Phlpp1, Rasl11a, Rab3ip, Ercc5, Adgrg1, Tnks2, Pgrmc2, Bcar3, Ctdspl, Rabgap1, Capn5, Als2, Gnai1, Asph, Muc3a, Phlda3, Hspbp1, Atcay, Bmpr2, Myo1b, Slc37a3, Adgrl2, Slco2b1,
Dlk1, Mmp16, Cx3cl1, Zmat3, Ctnna1, Cdkn1a, Bbc3, P2ry14, Arl4c, Lypd6, Dusp16, Plekhh3, Pdlim5, Slc9a9, Tlnrd1, Adgrl1, Crip1, Pde4d, Tnfaip6, Spats2, Capg, Shfl, Trim13, Afap1l1, Eef2k,
Dnajc10, Ston2, Serpinb7, Ppt1, Faah, Cd48, Nhsl3, Dram1, Icam1, Map3k12, Rab15, Fxyd1, Ube3c, Cmtm4, Trim24, Pepd, Csrp2, Prrg2, Nalf1, Stk39, Snta1, Csgalnact1, Dip2c, Selplg, Ophn1,
Epcam, Erf, Shroom3, Irak1bp1, Atp1a1, Il2ra, Slain1, Cfap36, Stn1, Pald1, Sgpl1, Map4k3, Fcer1a, Abl1, Gimap4, Vangl2, Milr1, Phtf1, Amotl1, Ulbp1, Tbc1d12, Crip2, Tnfrsf10b, Itgb4, Cand1

Down-regulated or lower (993):
Nagpa, Mcidas, Tax1bp1, KIAA0930, Idh1, Zw10, St7, Tprn, Sirt7, Ppp2r5c, Arhgap15, Adam15, Spon2, Lyl1, Rnf214, Usp44, Fhip1a, Slc17a9, Mthfd1l, Psd4, Hsd17b11, Nherf1, Dalrd3, Rmnd5b, Parvg,
FTL, Alas1, Gpx3, Abca13, Naaa, Pde7a, Vsnl1, Pttg1ip, Trabd, Bpifc, Fam20c, Amz1, Psph, Csn2, Dock2, Aldh1l1, Tm7sf2, Thy1, Plpp5, Dnmt3l, Mgam, Ccz1, Nrg2, Ambp, Depdc7,
Spsb4, Rnf19b, Slco4a1, Ccm2l, Zc3h13, Nudt19, Arhgef18, Prkch, Lcp2, Ldha, Cotl1, Nln, Rgs14, Aurka, Six1, Atg9a, Tmem156, Psmb9, Antkmt, Mxi1, Il12rb1, Fbxw5, Lta4h, Pxylp1, Hmga1,
Hcls1, Map4k5, Prim2, Rab31, Adgre5, Cacna2d2, Myl10, Tom1l2, Lipg, Ece1, Fcer1g, Rab27a, Mapkapk3, Dmxl2, Phactr2, Sapcd2, Miga1, Slc35c1, Adamtsl4, Ralbp1, Cebpb, Ncf1, M6pr, Iqce, Dock9,
C1qtnf12, Fhip1b, Gatm, Cytip, Mybl2, Galns, Mtss1, Uap1l1, Cd300lf, Slc7a7, Thbs1, Tap2, Igf1, Abca1, Slc48a1, Hsdl2, Akna, Pex26, Tst, RNASET2, Brip1, Itgb2, Thra, Cdkn1c, Arsb,
Septin1, Zfp637, Map2k6, Ints4, Slc8b1, Lpin1, Susd1, Hk3, Ralb, Srgap2, Ptk2b, Ptgir, Mcfd2, Elmod3, Hemk1, Acy1, Ifngr1, Pla2g4a, Fut8, Padi4, Uqcrc1, Rin3, Cerk, Myo7a, Snrk,
Hps4, Pmp22, Gnpda1, Entpd1, Slc18a1, Daam1, Sun2, H6pd, Trem1, Plcg2, Lnx2, Mospd3, Atg7, Adgrl4, Pwwp3a, Mocos, Dock5, Eif4ebp2, Ptgs2, Oxa1l, Plagl2, Pgcka1, Pigs, Ctsz, Cass4,
Efhd2, Pitpnm1, Lcmt1, Psme3ip1, Gna12, Mcm6, Jade2, Acly, Tgif1, Prxl2b, Txnrd1, Grk6, Map4k2, Sdhd, Lyst, Ninj1, Tacc3, Aebp1, Cln6, Mier2, Mpst, Tnk2, Tmem229b, Abhd5, Ttll9,
Jup, Arl11, Tmem86a, Gas7, Cep128, Aldoa, Elf1, Dstn, Lyn, Trip6, Pip4k2b, Dgat2, Ica1, Arhgef6, Comt, Hsd11b1, Tapbp, Ebi3, Nsl1, Hoxb3, Xtbd1, Gramd1a, Pecam1, Dock1, Ythdf2,
Sgsh, Abcc1, Fgf10, Prkcz, Plod1, Tmem143, Sort1, Gusb, Tifab, Atp1a3, Arhgef11, Nlrp3, Dbp, B4galnt1, Tgfbi, Irag2, Rgcc, E2f1, Dmac2, Cdr2l, Rhobtb1, B4galt6, Lamb3, Mfsd6, Ccdc88b,
Septin6, Plac8, Slc26a11, Hdhd2, Dnajc6, Tgm2, Fxyd5, Stk24, Osbpl2, Tyrobp, Agap3, Ska2, Camta1, Ring1, Aldh2, Nucb2, Slc2a8, Dync2li1, Themis2, Slco3a1, Tlcd2, Hebp1, Cd84, Ctps2, Crtc3,
Ncf4, Iqsec1, Slc66a2, Samhd1, Pik3ap1, Bco2, Mindy1, Pik3r5, Arid3a, Macrod1, Hs1bp3, Nav2, Ly6e, Tap1, Tnfrsf1a, Mras, F7, Dgkd, Rhog, Tgfbr2, Dgkg, Carns1, Mitf, Bak1, Rasa2,
Itga6, Nin, Wdr5, Ivl, Pglyrp1, Fermt3, Mapk3, Plekha2, Actn1, Lztr1, Hrob, Tle6, Mefv, Uqcrfs1, Abca7, Plin2, Paqr5, Smad3, Rab32, Agap1, Insig1, Bin3, Tpx2, Rab3gap2, Acy3,
Rhoj, Snap47, Fads6, Hdac7, Abcg1, Brap, S1pr3, Parp10, Bri3bp, Slc13a2, Hexa, Arhgap45, Srxn1, Pnpo, Fry, Ccnb2, Aga, Sh3pxd2b, Fgd3, Gstcd, Poc1b, Cryzl1, Sel1l, Snx20, Chst12,
Glis3, B4galnt4, Vcam1, Clec5a, Flna, Rassf4, Aco1, Fxyd7, Prex1, Lasp1, Pgap6, Neurl1b, Gpr160, Cpd, P4hb, Adipor1, Stx8, Inpp5j, Psmf1, Pcsk9, Aplp2, Ptpre, Fgl2, Gmip, Plekhg3,
Pomgnt2, Sec14l1, Fen1, Fgd4, Phf19, Acadvl, Map3k10, Lfng, Sgms2, Prrc1, Acad10, Jak1, Arhgap27, Slc19a1, Slc6a6, Cdca8, Igsf6, Srf, Mag, Coasy, Pde9a, Cdyl2, Man1c1, Apln, Ndufb5,
Mtres1, Sytl1, Sidt2, Gpr132, Psmd5, Acss1, Uck2, Dlec1, Ints15, Zcchc3, Grn, Esd, Cd37, Kcnab2, Clec12a, Gla, Sorcs2, Itgam, Ets1, Ttc7, Plcb2, Tm7sf3, Treml2, Fes, Sla,
Asap2, Lpcat2, Abcd1, Stc2, Mgst2, Ggta1, Galt, Ubald2, Gpr84, Cyba, E2f8, Pgk1, Aurkb, Rogdi, N4bp2l1, Lrig1, Ssbp3, Myo9b, Rnf157, Capn1, Tapbpl, Pim1, Abcc2, Xbp1, Rgs9, Ehd4,
Maf, Klhl5, Lbp, 2510039O18Rik, Antxr2, Uqcrb, Appl2, Surf4, Cxcr4, Mical3, Ednra, Ccdc85a, Ripor2, Glul, Nudt8, Ptpmt1, Abtb2, Arrb2, Acp3, Kcnc3, Ethe1, Pdcd4, Svbp, Sntb1, Spata13,
Tcirg1, Spmip4, Itm2b, Arhgdib, Stt3b, B2m, Pram1, Prss16, Myt1l, Tpcn1, Sephs2, Slitrk6, Ocm, Glt1d1, Stambpl1, Sharpin, Anxa3, Cant1, KIAA0040, Dbx2, Ncstn, Rsu1, Pabpc4, Casp6, N4bp3,
Septin8, Sema4a, Crim1, Mansc1, Arsa, Qsox1, E2f2, Chpf2, Helb, Entrep3, Atp2a3, Afap1, Nat8l, Galnt2, Tlr2, Ap5b1, Ttc38, Agfg2, Rgs3, Trappc10, Rnf217, Chd1l, Card19, Hip1r, Dennd3,
Nrp2, Irak3, Sigirr, Sipa1, Dennd2d, Fbxo31, Mid1ip1, Tsc22d4, Prss57, Snapc5, Mink1, Neurl1a, Slc26a1, Rell1, Cebpe, Lst1, Llgl2, Dhx58, Gadd45a, S100a1, Bdh1, P2rx1, Man2b1, Colec12, Ptgr1,
Agtrap, Coro2a, Pgp, Pgpep1, Plbd2, Arrdc4, Echs1, Lhfpl1, Cox7a2l, Trip10, Net1, Usp3, Scly, Map3k4, Ccdc69, Camkk1, App, Pde2a, Ostf1, Snx9, Atf5, Kcng2, Ppp3ca, Plppr3, Edc3, Kdg4,
Lrrn2, Ccr4, Pon3, Numa1, Cmpk2, Mok, Hoxb4, Ppm1f, Deptor, Sfxn3, Tmem203, Ccdc22, Pik3cd, Impa2, Odc1, Ptpn6, Aldh4a1, Hmox2, Ccno, Aoah, Hvcn1, Prkcd, Slc22a4, Vps26c, Gca,
B3gnt8, Ttc39c, Wfs1, Septin11, Nfe2, Sorl1, Gm2a, Klc4, Jdp2, Adipor2, Snx8, Col11a2, Ccdc80, Uba7, Ksr1, Brk1, Gltp, Prdx5, Rassf5, Limd2, Klf6, Trak1, Emp3, Psmb8, Col4a2,
Gpatch1, Fam110c, Stk4, Arpc1b, Cd14, Plekhg1, Hpgd, Vit, Cables1, Napsa, Cep131, Fut4, Tagap, Lrrk2, Dok2, Ctsg, Tmc4, Rab17, Tmbim6, Fam43a, Slc26a6, Rap1gap2, Il16, Tmem234, Arel1,
Ccm2, Galc, Mob3b, Ikbkb, Ramp1, Trim8, Plxnd1, Sergef, Cep164, Stk10, Sipa1l3, Zc3h12d, Crat, Nbeal2, Nedd9, Plekha8, Acot9, Me2, Grtp1, Rab11fip4, Prkcb, Casz1, Nlrx1, Rab37, Col6a6,
Atl1, Aldoc, Smarca2, Ada, Cfp, Arhgap31, Daglb, Adgrg3, St3gal3, Bet1l, Ext2, Rab5c, Kdm2b, Nxpe4, Incenp, Lonp1, Slc16a3, Cyfip2, Dhcr24, Sash1, Tuba8, Rpia, Eepd1, Grk5, Atg9b,
Birc2, Nlrc4, Pip5k1c, Diras2, Acsl1, Synj2, Ehd1, Rps6ka1, Mthfsd, Slc68a1, St14, Gmfg, Entpd6, Nploc4, Ttc21b, Git2, Cd24a, Rarb, Polg, Dgat1, Mip, Rnaseh2a, Oat, Ppp1r21, Ikbke,
Fgd2, Angpt1, F10, Ints12, Creb3l2, Cbx4, Dennd1c, Tbxas1, Stxbp5, Rad23a, Exoc6b, Sdf2l1, Rac2, P2rx3, Mrpl19, Cog2, Rinl, Adss1, Fkbp1b, Snx18, Tfec, Htra2, As3mt, Abcb6, Zfp746,
Rgl1, Sh3kbp1, Fam110a, Mppe1, Cul9, Nfam1, Actn4, Abcd2, Htr2a, Dhrs7, Sgpp1, Trim9, Tbc1d8, Decr2, Rhobtb2, Mtus1, pc, Pgm1, Tle5, Ankrd13b, Hopx, Trh, Ifi30, Nt5c2, Top3b,
Slc2a3, Ccnd2, Zc3h11a, Btnl9, Tmem108, Ikbip, Arrb1, Mical2, Sirpa, Relt, Cgnl1, Scarb2, Tecpr1, Pycr2, Patz1, Acap3, Mms19, Mpp1, Abhd14b, Vegfa, Foxo4, Msrb1, Smpdl3a, Ptpn1, Mmrn1,
Scarf1, Dlgap5, Gsdmd, Sipa1l1, Cpne2, Pafah1b3, Pxn, Os9, Slpi, Dclre1b, Lgals3bp, Plin3, Metrn, Bckdha, Atf4, Alox5ap, Tnfaip2, Tmem98, Vps26b, Rapsn, Megf11, Pcyox1, Aldh1a3, Elane, Emilin1,
Abtb1, Rnasel, Slc11a1, Arhgap4, Stx2, Adprhl1, Ctdsp2, Pi16, Idua, Nrp1, H1f0, Selenon, Cdca2, Nacc2, Rnf144a, Aldh1b1, Cdh23, Ak2, Mast3, Man1a, Trim6, Mrtfa, Polr3c, Akap12, Trerf1,
Matk, Swap70, Pbxip1, Sp100, Ucp2, Sqor, Nadk, Pde8a, Pkn1, Vasp, Creg1, Smim24, Acadm, Lpcat1, B3gnt2, Acta2, Ogfod2, Tspan32, Cdc45, Irf2bp2, Cldn15, Tbc1d10c, Mxd1, Rad51b, Timp2,
Ctsb, G6pdx, Rbm15, Vsir, Rnd1, Ctdsp1, Vash2, Mylk, Kif21b, Cebpa, Sh3tc1, Mrpl14, Fuom, Cbx2, Pygl, Spi1, Angptl4, Rcsd1, Btf3, Phaf1, Slc32a1, Pctp, Gsto1, Adgrg7, Xdh, Sord,
Dok3, Depdc1b, Med13l, Smpd1, Glce, Ubash3a, Cstb, Rgs2, Atxn7l1, Asns, Pdk1, Nod1, Mgll, Dgkz, Cfap57, Fbxo7, Tspan14, Macir, Sbf1, Acap1, Glrx, Cd300a, Kctd17, Acox3, Nlrc5,
Myh7b, Gsr, Khk, Gys1, Ero1b, Nrg1, Ptpn22, Poc1a, Fam217b, Bace1, Stom, Kdm1a, Gda, Mob2, Fmn1, Pld4, Gzf1, Msra, Adamtsl2, Myo1f, Rtcb, Rab11fip3, Kif23, Kalrn, Fmo5,
Phyh, Kcnq3, Tnrc6c, Tbc1d2b, Kremen1, Il6ra, Lat2, Hnmt, Tex2, Prtn3, Slc43a2, Slc40a1, Ccn3, Map6, Wbp1, Trappc9, Prkag2, Mapk7, Sik1, Rasgrp2, Pgd, Acot11, Lamtor2, Atp1b1, Nhsl2,
Irf1, Dhdds, Iqsec2, Myo1d, Ldlrap1, Mzf1, Sh3bp1, Bmal1, Usf1, Cdhr4, Mcm3ap, Nup50, Spry1, Rhou, Pacs1
